Gene list: MCF7 S3I-201 1ΜM 24H
Species: Homo sapiens
Database: Enrichr library Sciplex Drug Perturbation Signatures 2025
Set type: genes differentially expressed after treatment with a drug or compound
Resource: https://jaspar.elixir.no/

Up-regulated or higher (498):
AAK1, AARS1, ABCC1, ABL1, ABL2, ACOT7, ACTG1, ADD1, ADIPOR2, AGAP1, AHNAK, AKAP9, AMZ1, AP1G1, APBB2, APPBP2, APRT, AREG, ARHGDIA, ARHGEF11, ARID1A, ARPC5, ARSD, ARSG, ASAP2,
ASXL2, ATF7IP2, ATL2, ATP2A2, ATXN1, ATXN7, AUTS2, BCAP31, BCAR1, BCAR3, BCL2, BDP1, BFAR, BMP7, BRCA2, BRD3, BRWD1, BTBD7, CADM1, CALM2, CALR, CAMK1D, CAMKK2, CAMSAP2, CAPN1,
CAPNS1, CAPZB, CASK, CBFB, CBR4, CBX5, CCDC6, CCDC85B, CCND1, CCSER1, CCT2, CDC42BPB, CDIN1, CDK12, CDKAL1, CENPB, CENPP, CEP192, CEP350, CFAP97D1, CHD4, CHLSN, CIAO1, CLASP2, CLIP1,
CLOCK, CLTC, CNKSR3, CNOT1, CNOT4, COA1, COL4A5, COMMD10, COP1, CORO1B, CPA6, CPNE3, CRAMP1, CSDE1, CSPP1, CSRP1, CTNNB1, CTNND2, CTSH, CXXC5, CYB5D2, DAND5, DARS1, DCAF6, DCAF7,
DCLK1, DDHD1, DDX42, DDX5, DEK, DENND1A, DEPDC5, DGKH, DNAJC2, DNAJC5, DNMBP, DNPEP, DSPP, DTNA, EEF1A1, EEF1A2, EEF1AKMT4-ECE2, EEF2, EFR3B, EHMT1, EIF3B, EIF3H, EIF3I, EIF4B, EIF4G1,
EIF5, EIF5AL1, EIF5B, ELK4, EMC7, EML4, ENO1, ENOX2, EP300, EPRS1, ERBB4, ERC1, ESR1, EXOC6B, FAF1, FAM120A, FBH1, FBXO11, FGF12, FLNA, FMR1, FOCAD, FOXA1, FTH1, GAPDH,
GART, GATAD2B, GDI2, GID8, GIPC1, GMCL1, GNAS, GNGT1, GPAA1, GPATCH2, GPD2, GPHN, GSE1, GSTO2, GUSB, H2AZ2, H3-3B, H4C3, HADHA, HADHB, HDGF, HECW2, HIPK2, HNRNPUL1, HP1BP3,
HSP90AA1, HSPB1, IARS2, ICA1, IGFBP5, IMMP2L, IP6K1, IQGAP1, ITPK1, JADE2, KANSL1, KAZN, KCND3, KIDINS220, KMT2A, KMT5B, KPNA6, KRT18, KRT80, KTN1, LAMP2, LARP1, LARP4B, LDLRAD4, LGALS3,
LMBR1, LMNB2, LONRF2, LRIG1, LRP5, LRPAP1, LRPPRC, LRRFIP1, LTAP1, LYRM2, MALRD1, MAP3K3, MAP3K7, MAP4, MAP7, MARCHF7, MARK3, MAST4, MAVS, MB21D2, MBNL3, MBTPS1, MCL1, MDN1, MEPCE,
METTL2A, MKI67, MKLN1, MLPH, MOK, MPP2, MRPL13, MRPL30, MRPL41, MSI2, MYH9, MYL6, MYO1E, MYO5C, MZT2A, MZT2B, N4BP3, NAP1L1, NAP1L4, NCAPD2, NDUFV1, NECAB1, NECTIN2, NFAT5, NFE2L2,
NHS, NIBAN2, NIPAL2, NOL10, NOLC1, NOTCH3, NPAS3, NPM1, NR2F2, NRAS, NRBP1, NRP1, NUCKS1, NUDC, NUFIP2, NUP214, NUSAP1, OAZ1, OGA, OPA3, OSBPL2, PA2G4, PABPC1, PALS1, PAPOLA,
PAPSS1, PATJ, PATZ1, PBX3, PCYT1A, PDS5A, PDZRN3, PFN1, PHB1, PHIP, PIK3R1, PITPNC1, PKM, PKN2, PLCB1, PLIN3, PODXL, POGZ, POLR1D, POLR2L, POMT2, POTEF, PPM1D, PPM1G, PPP1CA,
PPP1R12A, PPP1R13B, PPP4R2, PRDX2, PRKD2, PRKDC, PRR11, PSD3, PSMA3, PSMC3, PSMD6, PTBP3, PTGES3, PTPN1, PTPRA, PTPRG, PUM1, QSER1, RAB33B, RAB3D, RACK1, RAD21, RALA, RANBP17, RANBP2,
RBBP8, RBM10, RBM39, RCC2, RDX, RERE, RETREG3, REV3L, RFX7, RHOBTB3, RMDN1, RNF10, RNF103-CHMP3, RNF138, RNF223, RO60, ROCK1, ROCK2, RPL10A, RPL11, RPL12, RPL13A, RPL18, RPL21, RPL23,
RPL23A, RPL27A, RPL3, RPL32, RPL35, RPL35A, RPL38, RPL39, RPL6, RPL7A, RPL7L1, RPL8, RPS16, RPS17, RPS18, RPS19, RPS2, RPS21, RPS25, RPS3, RPS5, RPS6, RPS6KB1, RPS8, RPSA,
RRM2B, RSL24D1, S100A11, SASH1, SEC61A1, SELENOS, SERBP1, SERF2, SETD2, SETD5, SFXN1, SGCG, SGMS1, SH3BP5, SKA2, SLC25A21, SLC38A1, SLC38A2, SLC39A9, SLC9A7, SLC9A8, SMAD3, SMARCA4, SMIM44, SMYD3,
SNRPB, SNX3, SOS1, SPATS2, SPG7, SPTBN1, SQSTM1, SRGAP1, SRRM2, SSR1, SSR4, ST14, ST3GAL3, STC1, SYAP1, SYNCRIP, SYTL2, SZRD1, TBCA, TENT5A, TET2, TET3, TFRC, THADA, THRAP3,
TIAM1, TLN1, TMEM141, TMEM192, TMEM41A, TMEM64, TMOD3, TMPO, TMSB10, TNPO3, TOP6BL, TOR1AIP2, TPD52L1, TPI1, TPX2, TRIM37, TRIO, TRRAP, TSC22D2, TSEN2, TSLIG1, TTC3, TUBA1B, TUBB, TUBB4B,
TUFM, TUG1, TYW1B, UBA1, UBE2H, UBE3C, UBE4A, UBL4A, UBQLN1, UBR5, UGGT2, ULK4, USP1, USP32, USP36, USP8, VGLL4, VHL, VPS72, VPS9D1, WAC, WASF2, WDR26, WDR43, WDR59,
WNK1, WWTR1, XIAP, XKR6, YAP1, YWHAB, YY1, ZBTB7A, ZFAND3, ZFP36L2, ZFP64, ZHX3, ZMYND8, ZNF106, ZNF217, ZNF292, ZNF346, ZNF710, ZNF721, ZNF730, ZNF91, ZXDC, ZZEF1

Down-regulated or lower (500):
ABAT ABCA12 ABCC3 ABCC5 ACBD6 ACSL3 ACTN4 ACTR3 ADAMTS19 ADAT1 ADCY1 ADCY9 ADGRL1 ADNP AFG2A AGO3 AGR2 AGR3 AHCYL2 AKAP1 ALCAM ALG8 AMMECR1 ANKRD17 ANKRD36
ANKRD50 ANKS1A ANKS1B APMAP APOD ARF4 ARFGEF1 ARFGEF2 ARHGAP24 ARID1B ARID4B ARIH1 ARMC9 ASCC1 ASH1L ASPM ATF7IP ATP1A4 ATP6AP1 ATP8B1 ATXN2 BCAS4 BICDL2 BICRAL BIRC6
BRAF BRIP1 BTRC CACNG4 CADPS2 CANX CARMIL1 CCDC138 CCDC171 CCN5 CCNT1 CD9 CDKL1 CELF1 CELSR1 CELSR2 CEMIP2 CFDP1 CGN CHCHD3 CHD7 CHEK2 CLIC4 CLPTM1 CLTA
CLTB CLU CMC1 CMC2 COG5 COX6C CPLANE1 CREB1 CRIP2 CST3 CSTPP1 CTSA CTSD CUEDC1 CUL3 DAGLB DCBLD2 DDX17 DDX46 DERL1 DHX29 DHX32 DNA2 DNAJC1 DOC2A
DPY19L4 DSCAM DST EEF2K EFNA5 EIF2B3 ELAPOR1 ELF2 ELP2 EMCN EMP2 EPB41L2 EPHA4 EPHA6 EPN2 ERH ESRP1 EVL EVPL EXOC6 EXT1 EYA3 FBXL17 FCHSD2 FGF13
FHIT FKBP3 FKBP5 FLNB FOXN3 FUCA2 FUS FXR1 FXYD3 FZR1 GALNT6 GAPVD1 GARNL3 GATA3 GFOD2 GFRA1 GINM1 GLCCI1 GLG1 GLYR1 GMPS GNA14 GNAI3 GOLGB1 GPC6
GPR137C GPR153 GRHL2 GRID1 GSN GTF2IRD1 GTF2IRD2B H2AC6 H3C4 HACD2 HACL2 HECTD1 HELZ2 HIPK1 HLA-A HM13 HMCES HNRNPH3 HS3ST3A1 HSF1 HSP90B1 HUWE1 IFI6 IFITM3 IFNAR1
IGF1R INPP4B INTS8 IQCB1 IQCN ISG20L2 ITGB1 ITGB4 ITPKC ITSN1 JARID2 KANSL1L KANSL2 KANTR KDELR2 KDM1A KDM4C KHDC4 KIAA1217 KIAA1671 KIAA1958 KIF2C KIF3B KLHL22 KLHL24
KRT8 KYNU LAPTM4B LARGE1 LCORL LDLR LGR4 LHPP LITAF LLGL2 LMF1 LMNA LNPK LNX1 LRBA LRMDA LRP10 LRP1B LRP6 LTBP1 LUC7L3 LY6E LYPD6B MACF1 MACROD2
MAGED2 MAML3 MAP3K1 MAP3K2 MAP3K20 MAP4K4 MAPK8 MARVELD3 MAU2 MBD5 MBOAT7 MBTD1 MCCC2 MCPH1 MECP2 MED13L MIER1 MON2 MORF4L1 MPHOSPH8 MREG MRNIP MTCH1 MTCL2 MTDH
MUC16 MUSK MYADM MYO1D MYO6 N4BP2L2 NAV2 NBEA NBPF14 NCKAP1 NCKAP5 NCOA2 NCOR1 NCOR2 NDE1 NDUFB2 NEBL NF1 NF2 NFATC2IP NFIB NGLY1 NHSL1 NLK NMD3
NOS1AP NPNT NR2C2 NRCAM NRG3 NRIP1 NT5C3A NUMA1 NUMB OCIAD1 OLA1 OXR1 P4HTM PALLD PARD3 PARD3B PARD6B PARN PAWR PBX1 PCDH7 PCDH9 PDE4D PDPK1 PDSS2
PHC3 PHF20L1 PIK3CB PLEKHA7 PLEKHA8 PLXDC2 PNISR POLA1 PPDPF PPM1H PPP1R12B PPP3CB PRAG1 PRIM2 PRKAR2A PRKCE PROSER2 PRPF38B PRRC2B PRRC2C PRRT3 PRSS23 PRXL2A PSD4 PSEN1
PSMA5 PSMD12 PTK2 PTPRF PTPRK PXDN PYGB QKI RAB21 RAB3GAP2 RABEP1 RABGAP1 RAD51B RAD54B RALY RANBP9 RARS1 RASAL2 RASSF8 RAVER1 RBM14-RBM4 RBM23 RBM41 RBM47 RCAN2
REXO2 RGS17 RGS6 RICTOR RNASEK RNF111 RNF115 RNF149 RNF168 RPL28 RPN1 RPRD2 RPS6KA3 RPS6KA5 RPTOR RRP36 RSRP1 RTF2 RTN3 RUNX1 RUSC2 SAMD8 SARS2 SCARB2 SCD
SCD5 SCUBE2 SDC1 SDCCAG8 SDK1 SEMA3C SETX SFTPA2 SFXN2 SHARPIN SHROOM2 SHROOM3 SIAH2 SIDT1 SIK3 SKI SLC1A5 SLC24A3 SLC25A2 SLC2A10 SLC35E3 SLC38A10 SLC38A12 SLC39A6 SLC44A1
SLC4A10 SLTM SMURF1 SOS2 SPICE1 SPIDR SPINT1 SPIRE1 SPPL2A SPPL2B SPTSSB SQLE SRBD1 SREBF2 SRPK2 SRSF11 ST3GAL1 STARD13 STK24 STRN3 STX17 SULF2 SUMF2 SUZ12 SYNRG
SYT1 SYT10 SYTL4 TANC2 TAOK1 TAPBP TBC1D9 TBL1X TBL1XR1 TC2N TEAD1 TEX14 TFF1 TGFB2 THEM6 THRB THSD4 TLE1 TM9SF3 TMBIM6 TMED3 TMEM117 TMEM131 TMEM150C TMEM165
TMEM178B TNK2 TNRC18 TNRC6A TPBG TPM1 TPM3 TPM4 TPR TRAPPC12 TRAPPC6B TRIP12 TRPS1 TSC22D1 TSG101 TUBD1 UBE2E2 UBE2G1 UGDH UGGT1 USO1 USP34 USP48 VCL VDAC2
VMP1 VPS13B WDFY2 WEE1 WRN WWOX XBP1 XPO4 XPR1 XRCC6 YWHAZ ZBTB35 ZC3HAV1 ZDHHC20 ZER1 ZNF236 ZNF33A ZNF429 ZNF609 ZNF680 ZNF718 ZNF791 ZNF83 ZNRF3 ZSWIM6
